Gene set: Nimodipine-10 mg/kg in Corn Oil-Rat-Heart-0.25d
Species: Rattus norvegicus
Database: Enrichr library DrugMatrix
Set type: genes differentially expressed in rat or human cells and tissues after a compound
Resource: https://ntp.niehs.nih.gov/drugmatrix/

Up-regulated or higher (234):
Pcyt1a, Uqcrc2, Mlip, Csde1, Cyp4b1, Myh9, Vps51, Gda, Ybx3, Resf1, Gadd45a, Kcnt1, Tnf, Tbce, P2rx2, Kdelr1, Rock2, Bach1, Ipo13, Pnpla2, Gorasp1, Tpd52l1, Isg20l1, Mtrf1l, Gsta2,
Ube2b, Tacr1, Tob2, Pklr, Pts, Mtus1, Tpm2, Wbp1l, Baat, Dhrs7c, Sesn1, Usp2, Pecr, Ppfibp1, Cyb5a, Trim63, Csrp3, Rtl8a, Grpel1, Faap24, Inhbe, Ppp1cb, Atp5po, Plpp7, Khk,
Nfib, Mfn2, Casq1, Ccng1, Abcb6, Mdh1, Dusp2, Ghdc, Slc4a1ap, Nedd4, Iftap, Kcna2, Asxl1, Fyttd1, Mypn, Slc25a4, Ppp1r3c, Araf, Map2k5, Foxa3, Cyp1b1, Prpsap2, Fkbp5, Cd36, S100a1,
Pip5k1c, Hadh, Ldhal1, Kmt2b, Sox18, Macrod1, Tpt1, Fam107a, Ppp1cc, Chst10, Ivns1abp, Sparc, Gldc, Dusp7, Ppif, S100b, Spink8, Smad5, Scn4a, Lmcd1, Npy, Fam111a, Ppm1f, Gstp1, Dennd5a,
Map1a, Hrg, Rpsa, Mbd3, Rai14, Kmt2e, Arf4, Ddx6, Mrpl16, Mrps30, Tfg, Mcee, Acads, Nnt, Hand1, Itga7, Dapk1, Mbtps1, Micos10, Ube2r2, Tnni3k, Lamtor2, Adora3, Ppp1r18, Maf1,
Dab2ip, Ciapin1, Acsl1, Ibsp, Pabir1, Pdk4, Lmf2, Retsat, Ngdn, Morc3, Sar1b, Plpp3, Id1, Hipk2, Ahdc1, Slc6a8, Rps15, Cox14, Sh2b1, Rbm10, Srsf5, Mmp2, Hopx, Pgap6, Nlgn2,
Tcf4, Clybl, Pln, Slc25a20, Txnip, Tmem82, Sars1, Thada, Herpud1, Casq2, Pcsk7, Mrps5, Pld2, Ndrg4, Capn15, Btbd8, Sec11a, Eif5b-ps1, Ppp2ca, Bag3, Pcmtd2, Sgcb, Id3, Gapvd1, Glod5,
Papss1, Dnajc15, Timm8a1, Zfp36l1, Decr1, Clcn1, Ltap1, Sorbs2, Alox15, LOC100125365, Timp4, Cmbl, Hsbp1, Hip1, Gypc, Acot13, Rtn4, Sms, Rps20, Lage3, Plec, Smim7, Cpt2, Hprt1, Tsc22d4,
Popdc2, Serpini2, Mag, Myl3, Mgat3, Sert1, Arf5, Cdc42, Ndufb11, Tcea3, Rbpms, Fkbp1a, Nptxr, Chd4, Nisch, Obscn, Ppp4r3a, Banf1, Tmod1, Hmga2, Alpk3, Ephx2, Efnb3, Anxa2, Selenow,
Abtb2, Churc1, Med1, Cnn3, Perp, Sult1a1, Canx, Tns1, Pebp1

Down-regulated or lower (366):
Abcf2, Acaa2, Acadm, Acadvl, Acat1, Acss2, Acta1, Acta2, Actn2, Acy1, Adam15, Adra1b, Afg3l2, Akr1a1, Akt1, Akt2, Alas1, Alas2, Alkbh3, Amfr, Anapc11, Anapc5, Ankmy2, Ankrd10, Anp32e,
Anxa1, Ap2m1, Apoo, Arhgap18, Arl2bp, Atg4b, Atp1b1, Atp5f1a, Atp5f1c, Atp5f1d, Atp5mc1, Atp5mc2, Atp5mc3, Atp5pb, Atp6v0b, Babam1, Babam2, Baz1b, Bckdhb, Bola1, Bola3, Btbd1, Btf3, C18h18orf32, C1h11orf58,
C20h6orf136, Camk1, Camk2g, Card19, Cav1, Cavin1, Cavin2, Cavin3, Ccdc47, Ccni, Cd63, Cd74, Cdadc1, Cdipt, Cdv3l1, Cfl1, Chmp5, Cipc, Cisd1, Cisd3, Ckm, Clic5, Clu, Coa5, Col4a1,
Col6a1, Col6a3, Copa, Cops4, Cops6, Cops9, Copz1, Cox10, Cox17, Cox19, Cox5a, Cox6a2, Cox7a2l, Cox7b, Crat, Crx, Cryab, Cstb, Ctbp1, Cul3, Cuta, Cxcl12, Cycs, Dcn, Ddit4l,
Ddx39a, Depp1, Dlc1, Dnpep, Dpagt1, Dpp7, Dus1l, Dync1li2, Dynll1, Eci3, Eef1b2, Eef1g, Eef2, Ehd2, Eif5, Eln, Erp29, Etf1, Etfb, Fabp4, Fam120a, Fbln2, Fbxw5, Fgl2, Fhl1,
Fth1, Gars1, Gja1, Gnb1, Gng8, Gpc1, H1f0, Habp4, Hcfc1r1, Hikeshi, Hmgn1, Hnrnpk, Hsd17b10, Hspa5, Hspa8, Hspb3, Hspb6, Hspb7, Hspb8, Htra3, Igfbp5, Il2rg, Ilk, Inpp5a, Ip6k1,
Irf7, Isca2, Itm2c, Itpa, Jade1, Jtb, Kank1, Kgd4, Klc1, Kmt5a, Lama4, Lamp1, Lamtor1, Lamtor4, Ldaf1, Ldb3, Ldha, Ldhb, Lgals3bp, Lmod2, LOC100125371, LOC100910973, LOC690109, Lrpprc, Ltbp4,
Lum, Lypla1, Mavs, Mcrip2, Mdh2, Mfap5, Mfge8, Mgat4b, Mgp, Mlycd, Mmp23, Mpc1, Mrfap1, Mrpl17, Mrpl28, Mrps16, Mrps18b, Mrps25, Mrps35, Mxd4, Myadm, Mybpc3, Nap1l4, Ndufa10l1, Ndufa3,
Ndufa5, Ndufb10, Ndufb5, Ndufb7, Ndufb8, Ndufs2, Ndufs6, Ndufs7, Ndufv2, Nfe2l1, Nit1, Nme2, Nop58, Nrep, Nsun2, Ntmt1, Nudt4, Ostf1, Oxa1l, Pacc1, Park7, Pcbp1, Pccb, Pcolce, Pcsk6,
Pdlim3, Pfkm, Pgam1, Pgk1, Phb2, Phlda1, Phospho1, Pkig, Plaat3, Plcg1, Plekhg5, Pmpca, Podxl, Pofut2, Pola2, Polr2f, Postn, Ppp2cb, Prkag1, Prkd3, Prph, Psma2, Psma4, Psmb3, Psmb4,
Psmd12, Psmd2, Psmd4, Psme4, Ptgis, Ptgr1, Ptp4a3, Puf60, Pxmp2, Rab11b, Rab28, Rab29, Ran, RGD1561181, RGD1565889, Rhot1, Rmnd5a, Rnf10, Rnf7, Rnpep, Rnps1, Rpl10, Rpl12, Rpl13a, Rpl23,
Rpl29, Rpl35a, Rpl6, Rps10, Rps11, Rps17, Rps19, Rps3a, Rps6, Rraga, Rsad2, RT1-Da, RT1-DMb, S100a16, Sae1, Samd9, Samm50, Sbk1, Scn7a, Scp2, Sdcbp, Sdhb, Septin2, Serbp1, Serping1,
Sf3b2, Sh3bgr, Slc12a7, Slc25a3, Slc4a3, Slco2b1, Sln, Smarce1, Smg1, Smpd1, Sod1, Sorbs1, Sp140, Sparcl1, Srsf11, Stk10, Stmn1, Sub1, Sumo3, Swi5, Sypl1, Tagln2, Tbca, Tcp1, Tfrc,
Timm23, Tle5, Tln1, Tm9sf2, Tmcc2, Tmem126a, Tmem147, Tmem212, Tmem38a, Tmem50a, Tmem65, Tpm1, Tppp3, Tprg1l, Trim72, Trir, Tspan3, Tuba1b, Tubb4b, Txn1, Tyrobp, Ube2l6, Ubqln1, Ucp2, Uqcrh,
Use1, Usf2, Vapb, Vdac2, Vdac3, Vim, Wdr1, Wdr13, Wdr83os, Wsb2, Ybx1, Ypel3, Ythdf1, Zfand6, Zfp330, Zfx
